# RARB knockdown 96h HCC515

Organism: Homo sapiens
Source: Enrichr library L1000 Kinase and GPCR Perturbations
Set type: genes differentially expressed after knockdown, knockout, mutation or overexpression of the named gene
Resource: https://clue.io/

Up-regulated or higher (300):
AAMDC, AARSD1, AATF, ACTG1, ACVRL1, ADAM20, ADAMTSL4, ADARB1, ADCK2, ADH1A, ADK, AFF4, AKAP3, AKAP9, ANKFY1, ANKMY1, AP5Z1, APBA1, ARGLU1, ARHGAP33, ARHGEF12, ARID5B, ARL3, ART1, ASAP2,
ATF7, ATG10, ATG5, ATXN3, AVPR1B, BCAR3, BCL2, BRME1, BTBD7, BTF3, C10orf95, C2CD2L, CCIN, CCKAR, CCNP, CD2AP, CDH13, CDK6, CDX1, CEACAM21, CEACAM5, CEBPD, CEBPG, CENPA, CEP152,
CERK, CNIH1, COA7, COX10, COX7A1, CRISPLD2, CSRP1, CST8, CSTA, CTIF, CTNNAL1, CWC25, DCLK2, DDA1, DDX1, DEF6, DFFB, DIPK2B, DKFZP434A062, DLAT, DNAAF1, DNAH2, DNAJA2, DNAJB14, DOCK6,
DPM1, DRD2, DYRK3, EDN2, EFL1, EHHADH, EIF2B4, EIF3A, EIF3J, ENTPD7, EPAS1, EPB41L5, EPHB3, EVL, EVPL, EWSR1, FAM124B, FAM20B, FDFT1, FGD2, FGF6, FH, FLJ20712, FLT3, FOSB,
FOXB1, FUT2, G6PC2, GABPA, GABRG2, GAL3ST4, GAST, GCGR, GDNF, GEMIN7, GNAL, GPR12, GPR161, GREB1L, GRIN2A, GRIN2C, GTF2F2, GTF3C4, GVINP1, HERC6, HLA-DMA, HNF4A, HNF4G, HS6ST1, IER5,
IKZF4, IL18BP, IL7, ILF3, INSL5, IREB2, IRF2BP1, ITFG2, ITGA9, JAG1, JAK1, KBTBD4, KCNIP2, KIAA0509, KIR2DL2, KLF17P1, KREMEN2, LENEP, LILRA4, LOC100130741, LOC100287590, LPCAT4, LSS, LTBP2, LUZP2,
MAP3K14, MAP3K4, MAPK11, MATN1, MECOM, MIER2, MRGBP, MRM2, MRNIP, MSH3, MT4, MTMR12, MUC3B, MUSK, MYEF2, NANS, NCSTN, NEURL1, NEUROG1, NKX2-5, NOCT, NPHS2, NR2C2, NRIP2, NRP2,
NT5C2, NXPH4, NXT2, OR1F2P, OSBPL7, OXCT1, P2RX3, PANK2, PAPOLA, PAPPA2, PAX1, PCMT1, PCNX1, PDAP1, PDCD11, PDGFRB, PDK2, PDPR, PECAM1, PEX1, PHLDB1, PKNOX2, PLCH2, PLEKHJ1, PLPBP,
PMS2P3, POLRMT, POTEKP, PPARA, PPARG, PPIEL, PPM1F, PPP6C, PRDM12, PRSS23, PTGS2, PTPN21, PTPN7, PTPN9, PVT1, R3HDM4, RAP1GDS1, RBBP9, RECQL5, RELA, RFC2, RFC5, RFPL2, RFWD3, RIN3,
RLBP1, RNF185, ROCK2, RPL10L, RPL27, RPL39L, RPLP0, RPS24, RRAS, RRP12, RUSC2, SERBP1, SERPINA10, SFI1, SIGMAR1, SLC12A4, SLC18A2, SLC1A4, SLC1A5, SLC25A10, SLC25A40, SLC3A2, SMARCA4, SOCS7, SPACA9,
SPTLC2, SSTR3, STAG2, STAT5A, STK10, STUM, TBC1D29P, TBX1, TBX5, TCP10L, TECR, TEX11, TGFB1, THBS2, TMEM185B, TNFRSF13B, TNFRSF1B, TNXB, TOR3A, TP53, TRDMT1, TRIM15, TRMT61A, TTC39A, TUBA3C,
UBE2G2, UBE2L6, UBP1, UFD1, USP9X, VAC14, VIPAS39, WIZ, XRCC5, XYLT2, ZBTB18, ZC3H14, ZDHHC3, ZEB1, ZG16, ZIC4, ZMAT5, ZNF154, ZNF160, ZNF197, ZNF221, ZNF280B, ZNF282, ZNF669, ZNF839

Down-regulated or lower (300):
GRM2, SHH, PPP2CB, EXO5, SECISBP2, UBXN6, H4C7, GSG1, BPY2, TSC22D2, CCAR2, TFIP11, NRIP3, SIRT4, INTS7, LZTS3, GUCY1B2, ZFHX3, DNA2, PCBP2, ATP12A, KDM4A, BRCA2, TMED1, ZNF337,
MGC4859, RABIF, TMEM53, PLEKHA6, BCL2L11, SENP3, PIKFYVE, TP53AIP1, FKBPL, RPS27, NPTX2, OLA1, H2BC13, BBS10, ZNF318, EGLN3, DHX29, PRDX3, CBX8, LOC441601, ICMT, NACA, GTF2A2, MIR622, ZNF391,
CRYBA1, MRPS14, SNTG2, GLRX, ZHX3, ADRA1B, SNX13, CD7, DRICH1, DNAJC8, CCDC68, GALT, RPSA, THTPA, NRXN3, TNP2, RPS23, XPA, EXTL1, SYNGR4, ASMT, SFSWAP, AP3S1, SLC25A13, ZNF41,
GPR137B, DLEU2, RGCC, TRAK2, VPS33B, NIN, GAL, SPTA1, BCL9, FHL2, PF4V1, POLR1HASP, NRDE2, NTN1, FABP2, OAZ3, CMA1, PRM2, EPN2, MASP1, ABCA4, ATXN3L, RBM12B-AS1, GPR32, C10orf88,
CHRNB3, TPT1, SPACA1, PSMD14, KDM4D, TCF12, SIK3, SLC3A1, BCL2L13, FIRRM, JAK3, GNS, FBXO22, RAB40AL, EMILIN2, ANKRD17, MR1, CD33, ZBTB39, MTRF1, PJA1, FANCL, BORA, ZNF274, LRP1B,
PTH, MROH9, TEF, NEK4, GTF2H2B, TAS2R7, C14ORF56, ZNF257, LOC282997, HOXB8, PTGER1, PKD1P1, PRX, GCKR, ANKRD26, SMUG1, FOXD3, APBB3, IL5RA, PPAN, PLXNB3, ERCC3, PLXDC1, ROM1, ACAT1,
LOC400084, MTUS2, AZU1, HLA-G, PROSER1, KNTC1, BNIP1, OPRL1, KLHL18, CTBP1, BEGAIN, MYH15, HCN2, NDUFA7, FLJ13224, MAB21L4, SCAND1, IMPG1, TACR1, LOC100129361, MLLT1, NRF1, DKFZP586I1420, NPBWR2, UBE2A,
PRLR, ASF1A, FBXO9, PGAM2, HOXD12, PHF20L1, SRSF10, CCNT2, KRT7, OR7E19P, SDHB, UTP25, TUSC3, CRYZ, PCDHA6, DGAT1, LILRP2, SMCHD1, WWC1, FBXO5, GSC2, GCHFR, GNGT1, GTF3C2, ABCG5,
HNRNPK, MYO10, CDKN1C, ADAMTS8, MAPK1IP1L, PLEKHH3, MECR, PDPK1, EDEM2, PLOD2, THRB, ARHGEF6, TBCB, SKIL, PEX3, GLMN, CDK13, SPINK5, GPR25, DDX47, TAF7L, TACR3, ZNF446, ZFTRAF1, GPAA1,
JPH2, ZBP1, OTUD7B, ARK2N, SAXO6, PGK2, VIM, MICU1, OPRD1, ADGRG6, MRPS2, KIR2DS5, AGPAT3, RS1, DTNB, PHEX, CLPS, TRIM33, GNRHR, LOC100131532, ATP5MG, RASSF8, ST8SIA5, ABCC10, NUDT7,
ATG13, PIK3R2, FER, TUBB1, MGAT3, CABP5, GLRA1, GHRH, MIS12, C1orf50, PDGFB, IL17A, OPN1SW, CDK5, ADAM18, GLI2, RND3, RBMY2FP, FAM193A, N4BP2L1, CAPN6, SUPT20H, EPOR, PNLIP, MYNN,
GPR63, AVPR1A, OCM2, RANBP6, ACTR8, NSL1, KIAA0408, NFS1, ANAPC13, KDM7A, USH2A, NUP54, ARID1A, CYP7B1, VENTX, ENDOD1, LEFTY2, RAB30, TFAP2B, CA5A, MAGEC3, SLC5A4, MTA1, PBOV1, UBN1
